Organism: Homo sapiens
Source: CM4AI KOLF21J CRISPRi Gene Perturbation Atlas, Harmonizome

Up-regulated genes (257):
ABCC11, ABLIM3, ACOX2, ACTL8, ADAM18, ADAMTS9, ADAMTSL5, ADGB, ADH1A, ADM5, AGTR1, AKNAD1, AMER3, ANKRD33, ANKRD45, APLP2, APOH, ASB5, AWAT1, AZGP1, BAAT, BAHCC1, BATF2, BMP8B, C1orf56,
C1QTNF9, C22orf42, C6orf163, C8orf89, CA7, CACNA1S, CADM4, CAPN14, CATIP, CCDC197, CCER2, CCNA1, CDH19, CEACAM16, CEACAM8, CES4A, CHAT, CHKA, CHRD, CHRFAM7A, CIB4, CIMIP4, CIRSR, CLDN10, CLDN34,
CLEC14A, CLEC2A, CLEC4D, CLEC4E, CLIP4, CNTN6, COPS4, COQ5, CRYBA4, CYP2A6, DDB1, DEFB131B, DES, DEUP1, DNAH3, DNAJB13, DSG1, EGR2, EIF3L, EMX1, EPO, ETV3L, EXOC3L4, EZHIP, FAM186A,
FAM228A, FBLN5, FBXO34, FBXO40, FCMR, FCN3, FFAR4, FIMP1, FPR3, GBX2, GLT6D1, GNRH2, GOLGA8M, GPR162, GPR25, GPRC5D, GRIA2, GRK1, GTF2A1L, H2AC19, H3-7, HAO2, HIGD1C, HNF1B, HSD3B7,
HTR1E, HTR4, IER5L, IFT20, IGFLR1, IL16, IL18R1, IL33, IL5RA, IL6ST, IRAG2, ISM2, ITGA11, KCNE4, KCNJ1, KCNV2, KIAA1210, KLHDC1, KRT222, KRT27, LAMB3, LHX1, LIPJ, LPO, LRTM3,
MAL, ME3, MEIG1, MICAL3, MISP3, MKRN3, MLST8, MMP20, MNX1, MSX1, MT1M, MUC17, NCEH1, NEUROD4, NFILZ, NKX3-1, NNMT, NRAP, OLIG1, OLIG3, OR1A1, OR2L2, OR52P1, OR9H1, OSBPL11,
OXT, PAGE4, PBX1, PCDHGA4, PCDHGB2, PERM1, PEX3, PGLYRP2, PLCZ1, PLSCR2, POSTN, POU2AF1, PP2D1, PPP1R14C, PROC, PROX2, PRR18, PRRT1, PRRX1, PRSS36, PSD2, PTPRZ1, RAB40A, RAD51AP2, RAMACL,
RASL10A, RBBP8NL, REELD1, REXO1, RGS22, RHOBTB2, RIPOR1, RNASET2, RNF139, ROBO4, ROM1, ROPN1B, RPL31, SAPCD1, SCARA5, SCART1, SCG2, SCN10A, SEC61A1, SH2D1B, SHARPIN, SIK2, SKIC8, SLC16A11, SLC25A41,
SLC28A3, SLC2A14, SMCO2, SNX25, SOST, SPATA31F3, SPEGNB, SPINK14, SPO11, SPX, SQOR, SSH1, STK3, STKLD1, SVOP, TAS2R5, TAS2R50, TAX1BP1, THEM5, THRB, TM7SF2, TMC3, TMC8, TMED10, TMEM184B,
TMEM212, TMIGD1, TNFSF15, TP63, TRAPPC14, TRPV5, TTBK1, TTC16, TUBB1, TWIST1, UACA, UBA3, UBE2QL1, UBXN10, UPK3A, UQCC5, VIPAS39, WBP2NL, WDR47, WEE2, WNT7B, WNT9B, ZFYVE27, ZMYND10, ZNF251,
ZNF396, ZNF503, ZNF525, ZNF541, ZNF665, ZNF843, ZNF853

Silenced gene: RHOXF2B
